Riluzole hydrochloride_SW1417
Homo sapiens, Harmonizome dataset Tahoe Therapeutics Tahoe 100M Perturbation Atlas

Riluzole hydrochloride perturbation in SW1417 cell line (Tahoe Therapeutics)

Set type: drug perturbation
Association: gene-drug perturbation associations by differential expression of gene following drug perturbation
Measurement: gene expression by RNA-seq

Increased expression (100):
- BCL2L1 (BCL2 like 1)
- KRT8 (keratin 8)
- KRT18 (keratin 18)
- SLC2A1 (solute carrier family 2 member 1)
- MACC1 (MET transcriptional regulator MACC1)
- NCEH1 (neutral cholesterol ester hydrolase 1)
- PTPRN2 (protein tyrosine phosphatase receptor type N2)
- FAT1 (FAT atypical cadherin 1)
- EEF2 (eukaryotic translation elongation factor 2)
- SRRM2 (serine/arginine repetitive matrix 2)
- LOC112694756 (uncharaterized LOC112694756)
- STAT1 (signal transducer and activator of transcription 1)
- LDHA (lactate dehydrogenase A)
- MYH9 (myosin heavy chain 9)
- CEMIP (cell migration inducing hyaluronidase 1)
- NEBL (nebulette)
- OSBPL10 (oxysterol binding protein like 10)
- MGAT5 (alpha-1,6-mannosylglycoprotein 6-beta-N-acetylglucosaminyltransferase)
- DCBLD2 (discoidin, CUB and LCCL domain containing 2)
- NONO (non-POU domain containing octamer binding)
- ARHGAP42 (Rho GTPase activating protein 42)
- MAML2 (mastermind like transcriptional coactivator 2)
- AGAP1 (ArfGAP with GTPase domain, ankyrin repeat and PH domain 1)
- HSPA8 (heat shock protein family A (Hsp70) member 8)
- HNRNPA1 (heterogeneous nuclear ribonucleoprotein A1)
- ANXA11 (annexin A11)
- NKD1 (NKD inhibitor of Wnt signaling pathway 1)
- FTH1 (ferritin heavy chain 1)
- DSPP (dentin sialophosphoprotein)
- PMEPA1 (prostate transmembrane protein, androgen induced 1)
- MPRIP (myosin phosphatase Rho interacting protein)
- PLEC (plectin)
- EEF1G (eukaryotic translation elongation factor 1 gamma)
- NUMA1 (nuclear mitotic apparatus protein 1)
- MYH14 (myosin heavy chain 14)
- HIVEP2 (HIVEP zinc finger 2)
- NFAT5 (nuclear factor of activated T cells 5)
- ESYT2 (extended synaptotagmin 2)
- TNIP1 (TNFAIP3 interacting protein 1)
- PGK1 (phosphoglycerate kinase 1)
- PRELID3B (PRELI domain containing 3B)
- MKRN1 (makorin ring finger protein 1)
- B2M (beta-2-microglobulin)
- RPL3 (ribosomal protein L3)
- IMMP2L (inner mitochondrial membrane peptidase subunit 2)
- MYOF (myoferlin)
- PCLO (piccolo presynaptic cytomatrix protein)
- SON (SON DNA and RNA binding protein)
- CDC42BPA (CDC42 binding protein kinase alpha)
- MTHFD2 (methylenetetrahydrofolate dehydrogenase (NADP+ dependent) 2, methenyltetrahydrofolate cyclohydrolase)
- SEMA3B (semaphorin 3B)
- MED15 (mediator complex subunit 15)
- TNFRSF21 (TNF receptor superfamily member 21)
- TEAD1 (TEA domain transcription factor 1)
- HYOU1 (hypoxia up-regulated 1)
- MX2 (MX dynamin like GTPase 2)
- CTNND1 (catenin delta 1)
- HSP90AB1 (heat shock protein 90 alpha family class B member 1)
- SVIL (supervillin)
- ETV6 (ETS variant transcription factor 6)
- CTNNA2 (catenin alpha 2)
- CEP250 (centrosomal protein 250)
- HSPA9 (heat shock protein family A (Hsp70) member 9)
- NCOR2 (nuclear receptor corepressor 2)
- CD9 (CD9 molecule)
- YAP1 (Yes1 associated transcriptional regulator)
- CTBP2 (C-terminal binding protein 2)
- DIAPH1 (diaphanous related formin 1)
- ZMYND8 (zinc finger MYND-type containing 8)
- HSP90B1 (heat shock protein 90 beta family member 1)
- BLCAP (BLCAP apoptosis inducing factor)
- VEGFA (vascular endothelial growth factor A)
- EWSR1 (EWS RNA binding protein 1)
- CALR (calreticulin)
- SMAD3 (SMAD family member 3)
- FTL (ferritin light chain)
- MYO5B (myosin VB)
- EXOC4 (exocyst complex component 4)
- SDK1 (sidekick cell adhesion molecule 1)
- APP (amyloid beta precursor protein)
- FNDC3B (fibronectin type III domain containing 3B)
- STT3B (STT3 oligosaccharyltransferase complex catalytic subunit B)
- SET (SET nuclear proto-oncogene)
- DOCK4 (dedicator of cytokinesis 4)
- MICAL2 (microtubule associated monooxygenase, calponin and LIM domain containing 2)
- CTDSPL (CTD small phosphatase like)
- HNRNPU (heterogeneous nuclear ribonucleoprotein U)
- HUWE1 (HECT, UBA and WWE domain containing E3 ubiquitin protein ligase 1)
- TJP1 (tight junction protein 1)
- HDLBP (high density lipoprotein binding protein)
- CMIP (c-Maf inducing protein)
- AMOTL2 (angiomotin like 2)
- TMEM41B (transmembrane protein 41B)
- EPB41L1 (erythrocyte membrane protein band 4.1 like 1)
- SND1 (staphylococcal nuclease and tudor domain containing 1)
- CUX1 (cut like homeobox 1)
- ASAP1 (ArfGAP with SH3 domain, ankyrin repeat and PH domain 1)
- MKI67 (marker of proliferation Ki-67)
- NFIA (nuclear factor I A)
- DCUN1D3 (defective in cullin neddylation 1 domain containing 3)

Decreased expression (100):
- PTMA (prothymosin alpha)
- GAPDH (glyceraldehyde-3-phosphate dehydrogenase)
- GNAS (GNAS complex locus)
- TRA2A (transformer 2 alpha homolog)
- RAB1A (RAB1A, member RAS oncogene family)
- RBM39 (RNA binding motif protein 39)
- CCND1 (cyclin D1)
- HSPA5 (heat shock protein family A (Hsp70) member 5)
- MKLN1 (muskelin 1)
- IER3 (immediate early response 3)
- S100A10 (S100 calcium binding protein A10)
- ZNF292 (zinc finger protein 292)
- IFRD1 (interferon related developmental regulator 1)
- TPT1 (tumor protein, translationally-controlled 1)
- KMT2E (lysine methyltransferase 2E (inactive))
- ARL6IP1 (ARL6 interacting reticulophagy regulator 1)
- GLS2 (glutaminase 2)
- RYBP (RING1 and YY1 binding protein)
- SCD (stearoyl-CoA desaturase)
- SLC20A1 (solute carrier family 20 member 1)
- EPS8 (EGFR pathway substrate 8, signaling adaptor)
- H1-0 (H1.0 linker histone)
- SQSTM1 (sequestosome 1)
- NAMPT (nicotinamide phosphoribosyltransferase)
- PABPC1 (poly(A) binding protein cytoplasmic 1)
- INTS6 (integrator complex subunit 6)
- TMEM123 (transmembrane protein 123)
- POLR2A (RNA polymerase II subunit A)
- BZW2 (basic leucine zipper and W2 domains 2)
- ZNF207 (zinc finger protein 207)
- ANXA2 (annexin A2)
- STAU1 (staufen double-stranded RNA binding protein 1)
- CEMIP2 (cell migration inducing hyaluronidase 2)
- ARID4B (AT-rich interaction domain 4B)
- EZH2 (enhancer of zeste 2 polycomb repressive complex 2 subunit)
- CCNL1 (cyclin L1)
- FXR1 (FMR1 autosomal homolog 1)
- NOP58 (NOP58 ribonucleoprotein)
- PPDPF (pancreatic progenitor cell differentiation and proliferation factor)
- TFRC (transferrin receptor)
- SLC38A2 (solute carrier family 38 member 2)
- TAX1BP1 (Tax1 binding protein 1)
- CDK13 (cyclin dependent kinase 13)
- PUM2 (pumilio RNA binding family member 2)
- MATR3 (matrin 3)
- ANKRD28 (ankyrin repeat domain 28)
- TSC22D2 (TSC22 domain family member 2)
- PERP (p53 apoptosis effector related to PMP22)
- RAB7A (RAB7A, member RAS oncogene family)
- ANKHD1 (ankyrin repeat and KH domain containing 1)
- ARHGAP12 (Rho GTPase activating protein 12)
- SEPTIN7 (septin 7)
- WAC (WW domain containing adaptor with coiled-coil)
- UGCG (UDP-glucose ceramide glucosyltransferase)
- HSP90AA1 (heat shock protein 90 alpha family class A member 1)
- GTF2B (general transcription factor IIB)
- VMP1 (vacuole membrane protein 1)
- RPS6 (ribosomal protein S6)
- RPS11 (ribosomal protein S11)
- RYK (receptor like tyrosine kinase)
- KDM5B (lysine demethylase 5B)
- ABTB2 (ankyrin repeat and BTB domain containing 2)
- RPL32 (ribosomal protein L32)
- CALM2 (calmodulin 2)
- BIRC6 (baculoviral IAP repeat containing 6)
- CSE1L (chromosome segregation 1 like)
- RASA2 (RAS p21 protein activator 2)
- RPL8 (ribosomal protein L8)
- HBP1 (HMG-box transcription factor 1)
- USP3 (ubiquitin specific peptidase 3)
- CUL3 (cullin 3)
- HMGA1 (high mobility group AT-hook 1)
- SLC38A1 (solute carrier family 38 member 1)
- MBNL1 (muscleblind like splicing regulator 1)
- TAF1D (TATA-box binding protein associated factor, RNA polymerase I subunit D)
- PAPOLA (poly(A) polymerase alpha)
- ARF1 (ARF GTPase 1)
- MEF2A (myocyte enhancer factor 2A)
- OLA1 (Obg like ATPase 1)
- DEK (DEK proto-oncogene)
- PNISR (PNN interacting serine and arginine rich protein)
- NCOA3 (nuclear receptor coactivator 3)
- G2E3 (G2/M-phase specific E3 ubiquitin protein ligase)
- MAP3K13 (mitogen-activated protein kinase kinase kinase 13)
- HMGB1 (high mobility group box 1)
- BZW1 (basic leucine zipper and W2 domains 1)
- OGA (O-GlcNAcase)
- UBE2D1 (ubiquitin conjugating enzyme E2 D1)
- ZSWIM6 (zinc finger SWIM-type containing 6)
- TIMP2 (TIMP metallopeptidase inhibitor 2)
- HSPD1 (heat shock protein family D (Hsp60) member 1)
- NDFIP1 (Nedd4 family interacting protein 1)
- TARS1 (threonyl-tRNA synthetase 1)
- RPS15 (ribosomal protein S15)
- EPB41L5 (erythrocyte membrane protein band 4.1 like 5)
- SENP5 (SUMO specific peptidase 5)
- EIF1 (eukaryotic translation initiation factor 1)
- FBXO11 (F-box protein 11)
- PDS5B (PDS5 cohesin associated factor B)
- RABGEF1 (RAB guanine nucleotide exchange factor 1)
